Organism: Homo sapiens
Source: KnockTF
Method: differential expression after knockdown or knockout of a transcription factor or cofactor; direction is not given

Most changed genes, in the source's order (500):
SHANK1, NOTCH3, ERMN, GNAL, KCND2, HLA-DPA1, CALCRL, CNTNAP2, EBF1, SH3BP4, NECAB1, POPDC2, SLC38A3, ARHGEF17, VNN2, SPOCK2, P2RY11, FRMD4B, SEMA3E, CLUL1, MTTP, LGSN, MTUS2, MYO1G, SMPD3,
OGFRL1, HEG1, PDZK1, ANTKMT, ATP9A, CAMK2A, TGFB2, ASPHD2, TPRN, RTN4R, HPX, UBASH3B, DGKI, CPA5, B3GNT8, SH3TC1, RGS9, IRF7, BAD, VPS37D, ATP10D, PON3, MYLK2, HIC1, ZFP2,
TBC1D26, LINC03040, TERT, UPK1B, PDZD7, ATAD3C, KCTD17, GRIK5, NR4A3, SYNE1, MARVELD3, PKHD1, ZNF843, TMEM105, EIF5AL1, C11orf96, EGFL7, PLVAP, CCDC157, SCAND1, HBQ1, AK5, LOC100128398, GCKR, HBB,
PYCARD, PAXX, NBL1, HES4, SPINK1, TMEM54, HNF4A, SLC1A2, RGL1, GRIP2, FREM1, GATM, TSNARE1, ALDH3A2, HSPA12A, PKDCC, ABCG2, MIA, HMCN1, ZNF775, TRIM67, TIGD3, NUDT8, B9D2, A1BG,
COL4A2, KLHL10, TMEM184A, VWA1, PYCR3, SLC9A7, C1orf21, KLF12, TMEM163, DNAH10, AGAP2, RPS2P32, RNF208, TMEM198, TDO2, RGL3, C5AR1, N4BP2L1, SCN5A, SLC12A5, ALKBH7, POU2F2, NDUFB7, SLC14A1, PRSS36,
LIPA, WWC1, BMP6, ASB5, SIX5, MAMDC4, VASH1, BOLL, SERPINB5, TINAGL1, KLRC3, ITGA10, TMED6, TTC22, TUBG2, NLRC4, ATP13A4, SHC2, MATN2, ALPL, SERPINB8, TRIM72, TMEM86B, SLC9A9, GJC1,
ARID5A, L1CAM, SAP25, FMN1, DPM3, SIGLEC6, NINJ1, GAS2L1, ZNF22-AS1, MMP11, CELF4, ARHGEF26, XG, ZC3H11D, PUSL1, SGCG, BCL2A1, ZNF524, SLC22A17, PPP1R1C, DNAAF19, FOXP3, ZNF516, PPP1R3A, SYTL3,
MOV10L1, GAA, TGFB1I1, FGD2, CRISP3, MDP1, CYTH4, RSPH4A, FAM171B, CD320, PCDHGA7, FPGT-TNNI3K, DBIL5P, DPP7, LRFN4, RELB, TMPRSS11B, RAP1GAP2, JUNB, ADAMTS10, TMCC2, SLC7A7, CARD9, ROS1, ZNF382,
C15orf62, OXCT2, MCRIP1, HAGHL, D2HGDH, CACNB3, TRIM29, MNDA, REPS2, CLEC4M, SCO2, SPARCL1, CTAG2, ANKRD24, ABCA6, SFN, HECW2, METRNL, CASKIN2, A2ML1, CDK14, COL25A1, LRRC45, EEPD1, C2orf78,
ZNRD2, TSNAXIP1, PRUNE2, CLIP4, TRPM1, KCNN3, MYO10, FAM50B, RGS18, SLC25A27, XDH, DZIP1L, GPR153, ACOT11, MYO1A, NOD2, CCDC110, IRS1, SLCO3A1, RTKN2, S1PR3, GREB1, FAM106A, CTSO, SPIB,
BOP1, ELMO3, NDOR1, H2AC18, POLN, SSNA1, RPLP1, IL5, MTSS1, FOXD1, H1-10, F12, ITGB4, STUB1, TNFSF13, FZD3, MUSTN1, APRT, NDUFA11, STRA13, RGS16, NRTN, HS6ST1, SDF2L1, ZNF865,
KLHL17, PEX11G, LYPD3, CPNE5, SPOCD1, FHIP1A, KATNAL2, C10orf55, MCRIP2, RGPD8, OPLAH, SATB1, SLC23A3, PLEKHG6, RPUSD1, LRP2, PTRH1, TRMT61A, S100A14, TNFRSF12A, PPP3CA-DT, ZAR1, EYS, SOX18, DGCR6L,
TRDN, SPHK2, NCLN, LAGE3, H1-4, H2AX, ITGB2, MGC16275, DUSP8, ZNF467, ITPKA, TIMM13, DNAI7, SPEN-AS1, LRP5, POLR2L, LRRC56, TLR1, SULT2B1, SCRIB, PC, SPHK1, HRAS, HAVCR1, ACE2,
CNGA4, ACVRL1, IL17RD, ST14, ALCAM, MAGEA11, LY6G6F, ELFN1, TSEN34, MZT2B, CDH12, SPAG4, ATP5F1D, LRWD1, LAG3, FOXP4, NRGN, GRIP1, RRAS, GSDMD, MORN3, FAM53A, UBASH3A, CCDC71, ZNF213,
LIMD2, NDUFA7, ACTL8, SSBP4, PAOX, EXOC3L2, FBXL6, SIGIRR, DGCR6, SOX4, KCNMB4, STK32B, TSSC4, COL5A2, ALDH4A1, CD70, LOC100128164, LSP1, GIMAP6, RFX1, SGCE, PDGFRB, PRRG2, FBXW5, FCGRT,
CPSF1, MYOM1, SNAI3, PACSIN3, FJX1, FASN, AURKAIP1, TELO2, RECQL4, MZT2A, FEV, CTXN1, SHISA4, TRPV6, FBXW9, COMT, MRPS2, RTL9, SLC66A2, NTHL1, TBX6, SOCS1, H2AC17, SIRT6, PKN3,
CAPN11, ESAM, MPG, HLX, ZNHIT2, H1-0, PRR22, INTS1, TNFRSF8, HSPB1, DNAH12, CAMK1D, RPL36, ZNF414, FSCN1, PARD6A, ESRP1, ARHGEF16, ZNF362, DYNC2I2, NIBAN2, TRABD, SERINC2, UFSP1, TMEM250,
JOSD2, POLR2E, RELL2, ENKUR, SRGAP3, ENTPD1, MICOS13, ROMO1, PUF60, DCST2, FHL1, HLF, ADCY4, ACADS, PEDS1-UBE2V1, TSPAN4, TEF, P4HTM, ANAPC11, RPPH1, NXPH4, TSPO, DDX49, ZNF446, SLC39A4,
DVL1, RPS15, MXRA8, AMDHD2, PPP1R14A, PLEC, TG, HES2, DOCK3, TBC1D30, BCHE, HHLA2, NEK11, TEK, RIPK3, DSG3, VASH2, ANKRD30A, FSIP1, TDRD9, STC1, NFASC, BSN, CLMN, NAV2,
SGSM1, SLC27A4, GLYCTK, RSPH10B2, ROBO1, MCC, PURG, TLR6, ZNF497, HEPHL1, ARHGEF37, PDIA2, CLCN1, CACNA1H, XKR9, RPSAP9, PCDHGA10, PPDPF, PIH1D2, HYAL2, NDUFS8, IL6, ADAM8, FOXH1, CYTIP

Perturbed factor: TAF15 (DataSet_02_140)
